ZNF217 OE HUMAN GSE35511 CREEDSID GENE 1079 UP
Homo sapiens, ChEA3 benchmark signatures

Content: genes that go up after a single transcription factor is knocked out, knocked down or overexpressed (GEO study)

Genes (341):
PSMD8, PSMD14, MIR4435-2HG, RPP40, TSEN34, HSP90B1, ARHGEF18, NFKBIA, CXCL2, NEU1, AUP1, TSLIG1, GLRX, SSR1, TNFSF15, ARMCX1, NUDC, POP5, TUBB6, SNRPF, MICOS10, UBE2M, GPN3, EIF3G, YRDC,
NHP2, NCF2, CCT6A, SEC31A, MRPL42, ENOPH1, H2BC12L, CXCL1, BABAM1, GGCT, PLOD2, SAA2, MMP1, CHMP2A, SCG5, CAPG, HMGN3, MCUR1, NUAK1, IER2, LGALS3BP, AP2S1, PTS, BYSL, SLC1A5,
NDRG1, BNIP3L, CXCL3, NME7, CCN2, STEAP1, VAMP3, ADGRF5, HPCAL1, ATP1A1, VNN1, RAB1A, HLA-C, SEH1L, PSME2, ATOX1, MRPS17, SRGN, ABT1, DDX10, EIF3E, TXNDC9, ACOT7, SH3BGRL, SRSF9,
ARF4, LAMB3, CHAC2, TMX2, PSMB5, MRPL13, INHBA, SRP19, BEX5, FARSA, EBNA1BP2, PWP1, COTL1, BCAR3, NAA50, MRPS24, SRPX, TCEAL1, CAP1, COMMD3, DCAF13, SERTAD2, TCEAL8, SMIM13, CHRDL1,
RAD23A, BTN3A2, H2AC19, AOX1, PEF1, PSMB2, TGFBR2, HMGN4, DDX39A, ODC1, POLR2K, PRDX2, NEDD4, BTG1, PSMD2, BAG6, CDC37, MRPL14, VAMP8, ERRFI1, ADI1, PDIA6, BZW2, MAP1LC3B, AATF,
SPR, RRAGC, TRIM27, LINC01088, SGK1, BST2, TFPI2, ARL1, KHDRBS3, GSTP1, ADAMTS1, CCT7, H1-2, MT2A, RAB10, STARD7, CSNK2B, EEF1E1, COXFA4, DDX1, ATP5ME, CMC2, PDCD10, SH3BGRL3, MT1X,
COX7A2L, BRK1, ITGA6, PPP1R15A, UQCRH, PFN2, PDCL3P4, MYL12B, MICA, GLRX2, SQOR, ABCF1, MT1HL1, SERPINB2, BIRC3, HSBP1, EBPL, GADD45A, PTDSS1, TRIAP1, PINK1, MT-ND2, MIR1244-3, PLAUR, SEC61G,
TIMP3, PSMA1, ENY2, HADHB, AKR1B1, HSD11B1, CXCR4, IER3, TMEM171, DDOST, ALDH2, H2BC12, SEC13, DAP3, ARMCX2, SLC25A32, PIGY, CHCHD2, LINC01116, NDUFS5, MRPL34, CDK2AP1, PCBP1, PSMC5, PTRHD1,
PABPC3, STC1, PTP4A2, LPXN, SNRPC, PPIF, PSMC4, SHISA2, YPEL5, SMIM26, LINC00973, ARMCX6, BIRC2, ICAM1, FKBP1A, JAG1, CMPK1, PRMT1, COX5B, PXDN, ITGA2, EIF3H, CLIC2, UBE2N, MDH1,
LAMC2, CTPS1, PSMB8, HMGA1, TMEM50A, BOLA3, PBDC1, KRT10, ERP29, GCSHP5, ACOT13, FAM32A, PTX3, CD59, CST2, NAMPT, TDP2, SPANXC, YTHDF2, HLA-DRB5, RRM2, CST1, TMEM14C, IL1B, MLLT11,
RPA2, NDUFA1, MICB, GET3, HLA-DRB1, USP14, NDUFV2, CUTA, CYC1, VPS29, NOL7, EIF3CL, SAT1, MAGED1, MRPS30, TALDO1, FEZ2, GNG11, EPDR1, UBL5, CCL2, GSTO1, PNP, OSTC, ECI2,
PLAT, UROD, RNASEH2A, ELK3, IGFBP1, MT1H, MTPN, G0S2, DUSP6, PDZK1IP1, NOSIP, ATP1B1, WDR83OS, CST3, TMEM263, PRSS3, NOG, CXCL8, COX7B2, YBX1, EDN1, GFUS, ATP6V0B, BTBD1, SPANXB1,
SNAI2, IL13RA2, PGRMC1, RPP21, NDUFA13, MEA1, GMNN, CST4, PTMA, TPRKB, MAT2A, APRT, KRTAP2-3, CDA, FIBP, FOXQ1, TXNDC5, ISCU, MITD1, RPL22, AFG3L2, H2BC5, PEBP1, MAFF, PPT1,
MRPS18B, PRDX1, PPP1R18, PARK7, NAP1L1, UBA52, EIF3I, DUSP4, LAPTM4A, SLCO4A1-AS1, PSMA6, OST4, TAF1D, PSMG2, SNHG1, H2AC6
